AA-33-TW45_0.01uM
Homo sapiens, Harmonizome dataset NIBR DRUG-seq U2OS MoA Box Gene Expression Profiles

Dose=0.01uM, Lergotrile, Prolactin Secretion Inhibitors targeting PRL (Novartis, 6918447)

Link: https://pubchem.ncbi.nlm.nih.gov/compound/6918447
Set type: drug perturbation
Association: gene-drug perturbation associations by differential expression of gene following drug perturbation
Measurement: gene expression by RNA-seq

Increased expression (5):
YBX3, CAV1, TUBB6, MT1E, SH3BGRL3

Decreased expression (19):
- RPS3 (ribosomal protein S3)
- C12orf57 (chromosome 12 open reading frame 57)
- NPC2 (NPC intracellular cholesterol transporter 2)
- LGALS1 (galectin 1)
- RBP1 (retinol binding protein 1)
- CLTA (clathrin light chain A)
- RPL30 (ribosomal protein L30)
- RPS5 (ribosomal protein S5)
- LSM7 (LSM7 homolog, U6 small nuclear RNA and mRNA degradation associated)
- RPL18 (ribosomal protein L18)
- UBC (ubiquitin C)
- ANAPC11 (anaphase promoting complex subunit 11)
- RPS9 (ribosomal protein S9)
- KRT17 (keratin 17)
- TSTD1 (thiosulfate sulfurtransferase like domain containing 1)
- CXCL14 (C-X-C motif chemokine ligand 14)
- NDUFA11 (NADH:ubiquinone oxidoreductase subunit A11)
- UQCR11 (ubiquinol-cytochrome c reductase, complex III subunit XI)
- ATOX1 (antioxidant 1 copper chaperone)
